# Dicer Maintains Proprioceptive Sensory GSE86019 1

Organism: Mus musculus
Source: Enrichr library RNAseq Automatic GEO Signatures Mouse
Set type: genes differentially expressed between conditions of a GEO RNA-seq study

Up-regulated or higher (250):
Fabp3, Cflar, Cystm1, Hcrtr2, Clic1, Flvcr1, Tmem163, Arpc1b, Gatc, Fam107b, Spock3, Atl3, Tppp3, Scn7a, Ccdc74a, Pea15a, Tnfrsf1a, Ghr, H4c4, Frmpd3, Drgx, Dhdh, Slc35a5, Btbd3, Htr3a,
Skp1, Eml1, Vgf, Baiap2l1, Sh3bgrl3, Sema3d, Ttc39a, Serpinb1a, Ift20, Rnf112, Atp11c, Rbfox3, Atp6v0e, Exoc1l, Nbas, Kcnip3, Slc67a1, Ar, Cadm3, Timp2, Slc9a9, Vwde, Pknox2, Aldh1l2, Fxyd5,
Hoxb5, Ebf3, Nrsn2, Anxa4, Vat1, Hip1, Plagl1, Serpina3k, Aldh1l1, Lix1, Prrt2, Asns, Tpbgl, Cntn6, Tmem176b, Cntn4, Ids, Lrrtm2, Atp1a1, Nptx1, Xk, Synpr, Plxna4, Gnao1, Tox3,
Ntng1, Epyc, Bcam, Vwa5a, Gfra2, Phf24, Luzp2, Asic3, Slc66a2, Nrcam, Ipo4, Bdnf, Ca10, Lrp10, Kcnd3, Ptger3, Mbtps2, Lin7a, Fxyd7, Elmo1, Cd151, Rprm, Jhy, Prokr1, Mindy3,
Dok4, Cacnb3, Tagln2, Cdkn1a, Camk2a, Gabrg1, Tle1, Crip2, Basp1, AF529169, Gsto1, Gm12033, Kctd16, Raph1, Necab3, Capns1, Hspb1, Serping1, Trarg1, Ncoa7, Mab21l2, Kcnh7, Tpp1, Arfgef3, Resp18,
Chst11, Sema5b, Sgk1, Map7d1, Nrbp2, Gm20431, Ubb, Ighm, Negr1, Klhl5, Necab1, Hs3st4, Actr3b, Cpne8, Ebf1, Thsd7a, Pex5l, Serpina3g, Tspan8, Kcnq3, S100a6, Tbc1d19, Qser1, Ubash3b, Lgals3bp,
Hba-a2, Nos1, Tmem54, Pou4f2, Rhou, Galnt5, Psmb3, Bace2, Cpne6, Twf2, Bltp3b, Igsf8, Pmp22, A4galt, Pabir2, Gpr37, Tmsb10, Gm34583, Tmem65, Slc1a5, Pcdhac2, Slc35c1, Yod1, Tmem108, Zfp1003,
Tmtc1, Vwa5b2, Nrp1, Numbl, Sorl1, Ano3, Pde1c, Jup, Kcns3, Ackr1, Etv5, Mthfr, Elovl7, Hspb6, Tspo, Rab3d, Ndp, Rab37, Maoa, Elfn2, Sgtb, Zdhhc2, Slc17a6, Spred2, Mob3b,
Omg, Pcdha4, Abhd2, Palmd, Ctnna2, Fbxo27, Slc16a2, Rasgrf2, Ppp1r1c, Pik3r5, Pcdh17, Pcdh19, Chrm2, Tle4, Lrrc61, Lxn, Ociad2, Susd2, Slitrk4, Ccdc141, Cacna1b, Ap1s2, Vamp2, Lamp2, Serpina3n,
Itga3, Slc7a7, AI593442, Tmsb4x, Elfn1, Heatr6, Avil, Ubtd2, Pld5, Csdc2, Sema3e, Sel1l3, Pigz, Card10, Tshr, Rab3b, Kcnb1, Mmp25, Atp13a2, Tbx3, Trappc10, Ppp3r1, Flot2, Gcnt2, Ice1

Down-regulated or lower (250):
Syndig1, Pcdh10, Arhgap44, Gm12892, Reep5, Dlc1, Ltbp3, Dgki, Mims1, Mctp2, Sort1, Tmem151b, Gm8797, Fhdc1, Slc16a4, Cdh7, Rnf227, Adcyap1, Timp3, B3galt5, Mcf2, Ahcyl2, Rgs12, Rpl36a-ps3, Unc5b,
Me2, Gjd2, Mtfp1, Rab31, Slc4a4, Chst8, Vav3, Ntm, Extl2, Gns, Mbp, Lypd6, Inppl1, Ubqln4, Epb41l1, Eeig2, Vstm2b, Gdpd1, Heatr5a, Frmpd4, Shh, Hs3st2, Fam163b, Pcsk5, Dab2ip,
Aen, Lpl, Cntnap4, Sgpp2, Reps2, Sowahb, Ripor2, Akap17b, Fez2, Rbbp5, Napb, Tmem127, Kcnip1, Spsb4, Zcchc12, Hlf, Gm16425, Gpat3, Wdr72, Rnf130, Fat1, Slc38a1, Atp2b3, Ccbe1, Btbd8,
Smim10l2a, Plekhg1, Kcnj11, Ubb-ps, Adgra3, Abr, Septin6, Esrrg, Scamp5, Clec2l, Phf10, Pawr, Wnt7a, Trip10, Lmo7, Kcns1, Nxph1, Ndst4, Atp11a, Kbtbd11, Dgkg, Pakap, Fndc5, Fam163a, Slit2,
Ptn, Sptb, Shroom3, Gm16485, Phb2, Kcnb2, St3gal5, Cdh12, Lypd6b, Tmem63b, Pgf, Ctxnd1, Sv2a, Nos1ap, Lpgat1, Fkbp9, Stxbp6, Fndc4, Dcc, Ephb1, Slit3, Lsamp, Grm8, Rcsd1, Rmdn2,
Wls, Frmpd1, Sae1, Tm6sf1, Nr1d2, Rab3c, Cdh8, Mgat4c, 1500009L16Rik, Tspan5, Unc13c, Spp1, Lhfpl1, Tac1, Dennd5a, Rnf19a, Crisp1, Adra1d, Pdzd2, Cux2, Gm15542, Csde1, Msi2, Ca2, Whrn,
Tanc1, Zfp365, Ankrd50, Rhbdl3, Tmem132b, Sh3bgr, Dicer1, Akain1, Cyb561, Lrrfip1, Atp1a3, Ano1, Gdf11, Slc25a33, Scg2, Styxl2, Steap2, Pals2, Runx3, Igdcc4, Fkbp4, Zyx, Gm15387, Relt, Dab2,
Dipk2a, Irgq, Cntnap5b, Atp9b, Fnta, Rasd2, Ndufb5, Patj, Bmp5, Pln, Asic1, Pnma8b, Crim1, Pcdh8, Esrrb, Top2b, Tshz2, Cracd, Fam43b, Efr3a, Grid2, Sez6l, Apba1, Chad, Susd4,
Sspo, Prmt8, Chst15, B3gat1, Cdk14, Cbln2, D430041D05Rik, Sik3, Cadm1, Rcbtb1, Pctp, Wnk3, Mprip, Kcnc1, D7Ertd443e, Enc1, Heg1, Pacsin1, Strbp, Iqck, Zfhx4, Sorcs1, Rab3il1, Plcl2, Kcnip2,
Rnd3, Sfmbt2, Plcl1, Rgma, Rasl10b, Cdh20, Etv1, Flt3, Palm3, Specc1, Pcm1, Rgl1, Gpr139, Ppp1r9a, Klhdc8a, Fam20c, Grb10, Got1, Clstn3, Elac1, Krt222, Runx1t1, Adarb1, Cyfip2, Sorcs2

Study: GSE86019
